Organism: Homo sapiens
Source: Harmonizome dataset LINCS L1000 CMAP Signatures of Differentially Expressed Genes for Small Molecules
Set type: small molecule perturbation
Association: gene-small molecule associations by differential expression of gene following small molecule perturbation
Measurement: gene expression by L1000 assay

Increased expression (33):
- MAPKAPK5 (MAPK activated protein kinase 5)
- QPCT (glutaminyl-peptide cyclotransferase)
- IGHM (immunoglobulin heavy constant mu)
- PSMD10 (proteasome 26S subunit, non-ATPase 10)
- CCND2 (cyclin D2)
- PLXNC1 (plexin C1)
- ZW10 (zw10 kinetochore protein)
- SLC16A6 (solute carrier family 16 member 6)
- MAP7 (microtubule associated protein 7)
- LUM (lumican)
- CPE (carboxypeptidase E)
- HBD (hemoglobin subunit delta)
- ZBTB35 (zinc finger and BTB domain containing 35)
- 1060P11.3
- GUSBP3 (GUSB pseudogene 3)
- PLP2 (proteolipid protein 2)
- ADAMTS1 (ADAM metallopeptidase with thrombospondin type 1 motif 1)
- BHLHE41 (basic helix-loop-helix family member e41)
- MMP9 (matrix metallopeptidase 9)
- TUBB2B (tubulin beta 2B class IIb)
- TBX3 (T-box transcription factor 3)
- ZNF586 (zinc finger protein 586)
- CLIC4 (CLIC family member 4)
- LRRFIP1 (LRR binding FLII interacting protein 1)
- LMO3 (LIM domain only 3)
- KRT7 (keratin 7)
- CHI3L1 (chitinase 3 like 1)
- SPOCK1 (SPARC (osteonectin), cwcv and kazal like domains proteoglycan 1)
- IFI6 (interferon alpha inducible protein 6)
- ADGRG2 (adhesion G protein-coupled receptor G2)
- PLA2G2A (phospholipase A2 group IIA)
- CHMP4A (charged multivesicular body protein 4A)
- TPD52 (tumor protein D52)

Decreased expression (22):
P3H2, ALDH3A1, SULF1, NQO1, FZD7, CES1, AKR1C1, TNNT1, IKZF1, IL32, CX3CR1, CERS6, NEFL, FOLR1, EFEMP1, AKR1C2, NCK1, VTCN1, FMO2, PDGFA, PTGER3, CAV2

Set: BRD-K41713976_-666_HEPG2_6.0_h_10.0_um
